# Facilitates Hscs Nhd13 Mds GSE97911 1

Organism: Mus musculus
Source: Enrichr library RNAseq Automatic GEO Signatures Mouse
Set type: genes differentially expressed between conditions of a GEO RNA-seq study

Up-regulated or higher (250):
Spns2, Rab27b, Rusc2, Fam13c, Rps4l, Ccl19, Clec1b, Cavin1, Clec1a, Tcaf1, Gm2163, Zfp979, Pkhd1l1, C1qtnf6, Hmga2, Lrrc9, Zcchc18, Cyp2j6, Zc2hc1a, Igdcc4, Pls3, Plekhg6, Il7, Ctnnal1, F5,
Tlr3, Meis2, Psma8, Lrrc36, Fkbp14, Mmrn1, Slc9b2, Gm32102, Cadps2, Mfap2, Bmp4, Shtn1, Sdc2, Pgr, Igkv4-74, Cttn, Mtfr1l, Id1, Nrg4, Fam171a1, Pabpc4l, Sult5a1, Gm8024, Evc2, Pcbd1,
Id2, Art4, Cpxm1, Unc45b, Fcer1a, Aig1, Ripply3, Tmem176a, Pcdhac2, H2-Eb1, Ccl19-ps4, Nrap, Clca3a1, Akr1c13, Zfp992, Aldh1a1, Bdh2, Gjb3, Prune2, Phactr1, Fli1, Pitx2, Slc6a15, Hlf, Ccdc90b,
4930447C04Rik, Trim47, Nfe2l2, H2-Ab1, Isl1, Peli2, Tmem71, Lhcgr, Slc24a5, Slc18a2, Adgre4, Ctsf, Src, Prss8, Il1rapl2, Cd63, Mpped2, Fam241b, Serpinh1, Irf6, Cpne8, Tlcd4, Pyroxd2, Clec9a, Kazald1,
B4galt6, Gm973, Cd86, Smpdl3a, Bex4, Scrn1, Serpinf1, Ccnd3, Gstt1, Dsg2, Tbxas1, Mpzl1, Wfdc2, Hes1, Il4, Gnai1, Msmo1, Aplp2, Gpr4, Mmp16, Nat1, Gdf15, Alcam, Cd302, BC026585,
Zfp781b, Itsn1, Erln, Klhl13, Stxbp4, H2-Aa, Slc16a9, Bex1, Krt1, Clic5, Fibcd1, Ddx25, Angpt1, Acp3, Trpm6, Arhgef28, Gm3883, Tff2, Ric3, Tinagl1, Tns2, Il18, Eps8l2, Il17rc, Them7,
Arhgap6, Fas, Rorc, Gdf3, Coq8a, Zfp37, Sncaip, Fgfr3, Cavin2, Trib3, Islr, Armh4, Dennd2b, Evc, Stk38l, Gp9, Arhgef16, Sidt1, Ackr1, Pcp4l1, Cyp26b1, Hspb8, Nr4a1, Sqor, Zfp612,
Dixdc1, Pdgfc, Lyplal1, Sfrp1, Itm2a, Slco4a1, Npdc1, Epb41l5, Bmerb1, Entpd2, Dync2li1, Mpdz, Ier3, Serpina3g, Luzp2, Insrr, Rnf208, Gda, Ccn1, Tmem176b, Akr1c19, Ptn, Cd200r1, Kdf1, Arhgef10,
Gm128, Mllt3, RP23-328F3.4, Ndn, Dnah1, Ecscr, Akr1c14, Tceal1, Cyp2j9, Cdcp1, Nectin4, Hoxb2, AA986860, Slc2a3, Snrpn, Msl3l2, Il1rl2, C1rl, Ifitm7, Cyyr1, Rfx8, Ctsl, Lrrn1, Raver2, Iqgap2,
Scn1b, Tnfrsf13c, Gkn3, Pkia, Coro2a, Rnase4, Por, Pik3r1, Egr1, Cnmd, Kif6, Krt18, 9030619P08Rik, Adamtsl5, 6820408C15Rik, Cd38, Serpinb6a, Gpx7, Wnt11, CR974586.5, Osgin1, B3galt1, Abcg2, H2-T3, Gimap3

Down-regulated or lower (250):
A930009A15Rik, AB124611, Abcc1, AC125149.3, AC168977.1, Adora2b, Ankle1, Ankrd28, Apobec3, Apobr, Arap3, Arhgap19, Arhgap10, Arhgap30, Arl4a, Ascc3, Atp8b4, B4galnt1, Bcas1, Bcl2l14, Bin1, Boll, Brd10, Btbd8, Capn1,
Casp1, Ccnb2, Ccne2, Cd37, Cd48, Cd52, Cd53, Cd55, Cd68, Cd69, Cd79a, Cdca5, Cdk6, Cenpe, Cenpk, Cep85, Chd3, Chd9, Chga, Cldn15, Clec2i, Cpsf2, Csprs, Ctsw, Dach2,
Derl3, Dgkd, Hrh2, Dnajc6, Dok2, Dynll1, Dynlt5, Edaradd, Epha3, Ermp1, Eya4, F2r, Fam117a, Fcho1, Fermt3, Ffar2, Fgl2, Flna, Fut7, Fyb1, Fyn, Gem, Glcci1, Gli2, Glipr1,
Gm13889, Gm15433, Gm16042, Gm31520, Gm44289, Gm45062, Gm7592, Gphn, Gpr15, Gpr174, Gpr22, Gria2, Gvin-ps5, Gypa, H2ac22, H2az1, Hmmr, Hoxa3, Hoxa7, Hoxa9, Hoxc4, Hoxc5, Hoxc6, Hoxc8, Hsd11b1,
Hspa1a, Ifi27, Ifngr1, Igf2, Igf2r, Igha, Ighm, Ighv1-31, Ighv1-54, Ighv1-62-2, Ighv1-62-3, Ighv1-72, Ighv1-78, Ighv1-82, Ighv2-9-1, Ighv5-16, Ighv5-17, Ighv7-1, Ighv9-4, Igkc, Igkv15-103, Igkv4-57-1, Igkv4-59, Igkv5-39, Igkv6-15,
Igkv8-24, Iglc1, Iglj1, Iglv1, Ikbkb, Il1b, Inhba, Insl6, Irf4, Itga4, Itgal, Itgb2, Itgb7, Itpk1, Jakmip1, Jarid2, Jchain, Kcnab2, Khdrbs2, Kif11, Kif15, Klhl25, Klhl4, Klra17, Knl1,
Lat, Lgals9, Lin28b, Lrba, Ly9, Mab21l2, Macroh2a1, Mars2, Mc5r, Mcub, Meox2, Mns1, Mpo, Ms4a3, Myo7a, Mzb1, Ncapd2, Ncapg, Ncoa4-ps, Ndc80, Neil3, Nell2, Nfkb1, Nkg7, Nobox,
Nsl1, Oas2, Oas3, Oosp1, Orai2, Osm, Otos, Padi2, Palm, Pbx3, Pcdh17, Pcdh7, Pcdhb12, Pcdhb16, Pcdhb17, Pctp, Pde3b, Peak1, Pgm5, Phip, Plac8, Pou2af1, Prdx4, Prelp, Prr16,
Prss57, Ptgir, Rab40b, Rab44, Ramp2, Rapsn, Rftn2, Rinl, Rps6ka2, Runx3, Samsn1, Scart2, Sema4a, Sema4d, Serpinb1a, Slamf7, Slc16a11, Slc1a5, Slc24a3, Slc68a1, Spag5, Stfa2, Stk10, Tab2, Tacstd2,
Tes, Tex9, Tfr2, Tifab, Tm6sf1, Tmem131l, Tmem156, Tmem164, Tmem47, Tnfaip8l2, Tpx2, Trib2, Trim59, Ttk, Tuba8, Ubash3a, Ucp2, Ulbp1, Xlr4a, Xlr4b, Xlr4c, Zcchc7, Zfp503, Zfp773, Zfpm2

Study: GSE97911
